Organism: Rattus norvegicus
Source: Enrichr library TG GATES 2020
Set type: genes differentially expressed in rat or human cells and tissues after a compound
Resource: https://toxico.nibiohn.go.jp/english/

Genes (1170):
Cyp2a2, Rbpms, Ttk, Mturn, Mospd2, Ctsc, Acot1, Rpn1, Sec11c, Id2, Nabp1, Nop56, Gchfr, LOC100910424, Bckdhb, Gulo, Stk4, Ppa2, Inhbe, Pprc1, Mpc2, Aifm2, Hsd17b4, Ppcs, Chn2,
Hsd17b7, Fam3a, Tmem164, Drgx, Pigp, Maco1, Nus1, Adh4, Gsr, Msmo1, Kctd9, Ltbr, Hmcn1, Usp33, Kcmf1, Ostn, Unkl, Gnl2, Tfb2m, Naa30, Ppdpf, Cenpe, Pisd, Uri1, Pard3,
Eif2b3, Pm20d2, Acss2, Hacl1, Ca14, Kansl2, Fgr, Stac3, Otud4, Idi1, LOC100910558, Atp6v1h, Tnfaip8l1, Cadm1, Cyp2d4, Duoxa1, Prcp, Ifit2, Mgll, Trmt6, Chpf2, Magi3, LOC684841, Prss23, Serpinf2,
Cyp1a2, Zfp287, Krt10, Akr1c12, Fxr1, Comtd1, Cited2, Gpr108, Txnrd1, Sub1, Mars1, Avpr1a, Hao2, Sox7, Pak1ip1, Cstpp1, Tcea3, Gstm4, Tram1, Zdhhc7, Snx8, Marcks, Maff, Slc4a2, Krt18,
Tpmt, Rex1bd, Slc25a23, Cyp2j4, Dclre1b, Tmem144, Plaa, Yars2, Gmfb, Psmd2, Tcf7l1, Alkbh1, Slc6a12, Sec23b, Polr1f, Acad11, Stra6l, Nid2, Nusap1, Cant1, Por, Xpnpep2, Mapk1, Tpm4, Psmc4,
Cyp2u1, Baz1a, Flna, Gldc, Mat2a, Usp10, Cxcl12, Lrp5, Hlcs, Pts, Ubxn2a, Dlgap5, Fbxo5, Tysnd1, Ppp1r27, Zfp598, Afp, Hes6, Aadat, Ssr3, Ddhd1, Mlycd, Phldb2, Pdia3, Lrp2,
Tbc1d17, Rhbdd3, Sez6, Decr1, Hsp90ab1, Fdps, Josd2, Inhba, Mgat2, Gar1, Rhof, Lin7a, Hscb, Col4a1, Cdo1, Tmem14c, Cby1, AMD2, Msh3, Psmc1, Ano7, Foxn3, Trmt1, Papss2, Morc3,
Ptprk, Pdk4, Aldh18a1, Lin54, Rdh11, Sars1, Rad23a, Eif4ebp2, Cbll1, Alas1, Rexo2, Olr59, Nr3c1, Lhfpl1, Chic1, Zfand5, Vcp, Gck, Mcrip2, Eif2a, Impa2, Psma2, Trim59, Slc35b1, Tuba4a,
Cnot9, Ptdss2, Fam89a, Herc3, Nr1d2, Creg1, Mapre3, Sun2, Cxcl13, Slc2a9, Aen, Dnajc3, Sqor, Aspm, Lpin1, Scd, Ppib, Gmppb, Ulk2, Cidea, Fgf21, Psmb2, Slc13a4, Dnaja3, N4bp2l1,
Acadvl, Creb3, Tom1l2, Nfx1, Nr1i3, Rab38, Atrn, Prmt2ip, Hectd1, Nqo1, Spink1, Sds, Acsm2, Pde4b, R3hdm2, Lnpk, Azin2, Vcpip1, Smoc1, Tma16, Pawr, Cdkn3, Hsd17b2, Rrp7a, Ube2o,
Fnip1, Atp2b2, LOC102546784, Parpbp, Cks2, Slc46a1, Abat, Lmna, Hirip3, Riox1, Dnajb1, Ggct, Dynlt3, Anxa5, Txnl1, Hdgf, Bbox1, Tpm2, Plod2, Mdm2, Col5a2, Gas6, Bcl6b, Mrto4, Kxd1,
Psmc5, Paqr8, Mpst, Cpt1a, Prune2, Gaa, Abhd15, Psmb3, Stard5, Grina, Ppp2r2d, Sdsl, Tbce, Cltb, Bop1, Atf4, Eci1, Rnf149, GM4961, Rmp24, Rtn4rl1, Coq8a, Sec63, St8sia3, Spryd7,
B3galt4, Entpd5, Crot, Slc7a1, Vsig10, Simc1, Atosa, Abhd1, Gucy1b2, Mki67, Rab30, Tnfrsf12a, Adamts9, Tfe3, Sptssa, Riok3, Psmb5, Slc25a42, Slc25a33, Ifitm3, Cryl1, Cct5, Sash1, Acd, Slc37a4,
Hadhb, Ldlr, Pls1, Ces1d, Vnn1, Tlcd4, Lgals8, Sulf2, Pex11a, Hgs, Mafg, C2cd2l, Nob1, Fmo1, Tmem258, Prmt3, Oser1, St6galnac3, Enc1, Mreg, Pdcd4, Pter, Ndufaf1, Prxl2a, Hadha,
Usp3, Wdr45, Psmc3, Nfe2l1, Malsu1, Cdk14, Clec2d2l2, Mims2, Tsr1, Scarb2, Gnai3, Lbp, Ehhadh, Edrf1, Adprm, Pm20d1, Pstk, Myh10, Pelo, Rnf113a2, Grwd1, Nbn, Eif2s2, Fads1, Klc1, Hspa5,
Slc3a2, Galk1, Lgsn, Iqgap3, Pon3, Daam1, Gng10, Apmap, Utp3, Slc48a1, Bag3, Nrep, Rbp1, St13, Pus3, Aadac, Rab5if, Creb3l3, Hspe1, Smtn, Gabarapl1, Ivd, Coq10a, Glyatl2, Pdia5,
Krt87, Adam15, Afg3l2, Tfam, Tef, Bzw1, Thnsl2, Acaca, Rprm, Nceh1, Tmem120a, Aurkb, Cyp8b1, Gadd45b, Kctd20, Lgals2, Psmb9, Vps37a, Kif22, Tm2d3, Gtpbp4, Opa3, Psmd11, Col6a3, Adrm1,
Pdk1, Plekhb1, Ccnb1, Psma4, Arhgef28, Acsm5, Rcan2, Pcdh18, Pxdc1, Desi2, Sowahb, Aldh5a1, Dnajb11, Atp5if1, Rarb, Kctd5, Col1a2, Racgap1, Nrbp2, Colq, Eaf1, Bfar, Pank1, Bbs5, Slc45a3,
Nars1, Mpc1, Tnfrsf9, Ipo7, Ipo4, Bcl11b, Cadps2, Tbc1d9, Mvd, Plpp2, Sec61b, Gtf3a, Dixdc1, Slc28a2, Cyp2t1, Slc25a25, Eef1e1, Cep104, Gpatch4, Ctf1, Sptan1, Extl2, Sec22b, Rpp21, Creld2,
Slc35e3, Tomm5, Tomt, Vwa8, Gtf2h1, Myl9, Ero1b, Calr, Asns, Adprs, Rhpn2, Hsd11b1, Snx10, Htatip2, Spata13, Msra, Ppp1r3b, Srxn1, Psmd1, Ccdc86, Impact, Erp44, S1pr1, Nol8, Gss,
Wwc3, Nuf2, Pfdn2, Ipo11, Ubqln4, Pafah1b1, Erg28, Bcar3, Timm29, Gclc, Prodh1, P2rx7, Zbtb20, Col8a1, Ndst1, Ube2c, Ppid, Sh3bgrl2, Nnmt, Tspan31, Aldh1a7, Tars3, Lin37, Lman1, Fabp12,
Rbbp8, Slc17a3, Slc6a6, Bcat2, Arih2, Cox19, Tcp1, Atf7ip, LOC102549726, Aimp2, Ipo5, Slc17a2, Tyro3, Znrd2, Slc27a2, Pla2g12a, Ephx1, Thrsp, Sdad1, Krt79, Coro2a, Cct3, Aldh1b1, Prc1, Caprin1,
Nfkbib, Sqstm1, Ppp1r14a, Plin5, Zfand2a, Hikeshi, Psme4, Bambi, Ubxn4, Tubb6, Slc38a3, Lamtor3, Ccdc117, Gpcpd1, Mkrn1, Phtf1, Abca1, Nif3l1, Cyb5b, Ca1, Scrn1, Aco2, Bmf, Cct2, Hmgcl,
Ccdc28a, Ptprm, Smarca2, Nsfl1c, Herc6, Flywch1, Plvap, Psmb7, Krtcap2, Sik2, Sardh, Fasn, Rp2, Preb, Lss, Clybl, Acacb, Gsta3, Clip2, Acot13, Hsdl2, Hmox1, Spc24, Psma1, Lpl,
Nap1l1, Irs3, Enpp3, Plxna2, Nop9, Pdia4, Arpp19, Hao1, Gclm, Lox, Aldh4a1, B4galt1, Pnpla3, Fbxo46, Akap7, Prkcb, LOC102555400, Cpt2, Aig1, Rad17, Extl1, Psmd12, MCHM2, Cavin3, Nadsyn1,
Csnk2a2, Ccnd1, Abtb3, Pdia6, Psma5, Ctsd, Gls2, Ghitm, Pnpla8, Irak1, Abhd4, Ap2m1, Crem, Mcoln1, Acot12, Psmc2, Ecpas, Cops5, Mtmr7, Gm2a, Tmed1, Limk2, Psmb4, Acot3, Lepr,
LOC501038, Adgrg2, Slc66a1, Dimt1, Pdf, Armc9, Rbm38, Cflar, Pik3c2g, Tmem131, Tnfaip8, Sult1c3, Trib3, Stbd1, Sesn1, St6gal1, Sorl1, Ufd1, Abcb9, Tsku, Cdc20, Stip1, Cidec, Abhd2, Cacybp,
Ahsa1, Zpr1, Usp14, Mdfic, Rab7a, Sult1c2a, Map7d1, Zc3h15, Ctps1, Hsf2, Anxa7, Mef2d, Mest, Lmo7, Akt1s1, Dio1, Samd8, Ccna2, Ldhd, Aco1, Zeb2, Ndufaf4, Ifrd2, Pik3r1, Dpt,
Plk1, Hyls1, Psmd13, Dhrs7, Per2, Sphk2, Hdc, Ubr4, Trip6, Syf2, Nup93, Cep15, Pld1, Pxmp4, Ppp2r1b, Psat1, Mrps18b, Oaf, Sgf29, Abcc4, Gpx2, Foxa1, Plgrkt, Rbfa, Taf6l,
Chka, Pklr, Veph1, Nmt1, Osgin1, Edem1, Tmbim7, Hes1, Ctr9, Psmd4, Hspd1, Wfdc21, Tnfrsf1a, Kdelr3, Dpysl2, Sdc2, Epb41l5, Rab40b, Rab32, Tfpt, Kif20a, Nt5dc1, Nol3, Ppan, Prox1,
Otud6b, Xdh, Ssr1, Aqp9, Lsm10, Gnl3, Acbd6, Ugdh, Ptprj, Bhlhe40, Cacna1f, Cyp4a3, Tmem259, Tagln, Cldn10, Akr7a3, Nectin2, Itga7, Bcs1l, Trmt61a, Tbc1d15, E2f6, Zbtb5, Tmem150a, Nsdhl,
Cct4, Sqle, Ipp, Ccnb2, Cct8, Ltbp4, Txlng, Zfp593, Keap1, EIF3J1, Lrp3, Wdr46, Phgdh, Riok2, Got1, Gnmt, Pla2g4a, Ptpn21, Fbxo30, Dab1, Eif1ad, Cdk1, Fabp5, Akr1c3, Mical2,
Acat1, Cyp4a1, Chchd6, Apex1, Slc25a37, Adck5, Ciapin1, Acyp1, Acly, LOC102554026, Kif23, Zfp420, Zfp266, Myo1b, Hspb1, Chrna2, Lhpp, Pmvk, Zwint, Ccdc47, Itga6, Slc4a4, Timcc, Rcan1, Ube2t,
Acat2, Hsph1, Brix1, Me1, Prrc1, Hmmr, Cyp26a1, Clcn5, Acot2, Gramd2b, Dedd2, Tnfaip3, TIC1, Mgst3, Psmd14, Xiap, Cmbl, Adam22, Mpzl2, Gna14, Ghrl, Aldh1l2, Ca5a, Igsf10, Kng2,
Acsl5, Cmtm8, Slc43a2, Abca8a, Manf, Gadd45a, Amigo3, Cct6a, Snap29, Ifit3, Acot7, Cetn2, Sox4, Knstrn, Mecr, Ethe1, L2hgdh, Cyfip2, Csrp1, Josd1, Serpine2, Adgrv1, Pmm1, Psmd3, Dapk1,
Acyp2, Naa16, Smco4, Cemip, Col12a1, Psma6, Pi4k2b, P4hb, Cebpb, Fbn1, LOC102546992, Cyp51, Ablim3, Ptprf, Nit2, Tsc22d1, Slc2a2, Mdp1, Igf2bp3, Clmb, Mri1, Hibch, Ptgr1, Cdt1, Acot4,
Hnrnpll, Whamm, Mafk, Rab34, Rrp12, Trim2, Ntmt1, Psmd7, Il33, Prxl2c, Lysmd2, GM50478, Zfp639, Ddx21, Isyna1, Cmtm6, Irf9, Crat, Tkfc, Glrx2, Ccdc120, Slc50a1, St3gal1, Mafb, Yars1,
Fga, Mdh1, Trim37, Cdca3, Gask1b, Hyal3, Depdc1, LOC102550246, Slc22a5, Serpinh1, Nutf2, Cenpf, Chkb, Esr1, Rnf144a, Il18bp, Kti12, Ywhag, Ptpa, Ggh, Pcmtd1, LOC102546432, Wdr43, Epha4, Angptl4,
Fdft1, Slc43a1, Cep76, Slco1a6, Ciao2b, Acaa2, Nup153, Cd1d1, Ablim1, Cdkn2c, Rrs1, Tstd3, Pttg1, Cdh2, Ddc, Tbl3, Siah1, Hyou1, Col18a1, Tspyl4, Meis1, Cdca7, Ugt2b1, Ubqln2, Ggcx,
Ca3, Vkorc1, Bmyc, Flcn, LOC102547242, Serpina6, Emc6, Pold3, Pygl, Phf23, Lima1, Ect2, Hspb8, Tent4b, Hsp90b1, Akr1c1, Hoga1, Nt5e, Lactb2, Mrpl49, Ackr3, Slc38a2, Psmd6, Mitd1, Shcbp1,
Slc25a20, Lcmt1, Naa10, Bbs2, Nploc4, Cct7, Mrpl47, Cd82, Hsd17b6, Lrig1, Aldoa, Mbl1, Fggy, Praf2, Cpsf6, Kifc1, Ech1, Abi3bp, Slc6a13, Chordc1, Iars1, Asf1a, Dph3, Apobec1, L3hypdh,
Gstm3, Polb, Faf1, Ddx56, Adpgk, Nudt4, Tbc1d31, Xpot, Sectm1b, Nim1k, Id1, Polr3c, Eci2, Psmd5, Polr3g, Emc8, Timm8a1, Abcg8, Timm9, Rogdi, Sdr42e1, Atp6v1g1, Akap5, Myo5b, Setd4,
Nudt14, Polr3e, Pfkfb1, Loxl2, Sack1d, Tmem184c, Kif20b, Slc25a28, Abcb1a, S100a10, Ifrd1, Psma7, Ttc27, C1rl, Als2cl, Col1a1, Reep6, Slc6a9, C20h6orf89, Utp20, Zfp770, Plaat3, Tatdn2, Iyd, Mgat4b,
Ddx28, Abcc3, Rin2, Anxa1, Blvra, Sorbs1, Elapor1, Lgals1, Cars1, Ncaph2, Lto1, Cenpw, Tnfsf13, Igfbp3, Mrps2, Gpt2, Sdf2l1, Rapgef4, Eif4ebp1, Bnip3, Aurka, Hsf1, Ubqln1, Ide, Elovl5,
Aldh1a1, Rad1, Cpt1b, Kctd6, Nolc1, Emp1, Pcgf6, Klrg1, Erp29, Slc9a9, Pmepa1, Fbln5, Kiaa0232, Srd5a1, Fabp2, Spon2, Rpf2, Sat2, Timm10b, Tomm70, Fastkd2, Zfp729, Sec61a1, Cnn3, Trub1,
Rnd3, Ftsj3, Stk24, Ptprd, Grtp1, Klf11, Akap1, Cdk8, Enpp1, Cyp7a1, Dact2, C1S1, Onecut2, Col14a1, Prps1, H1f0, Anapc2, Smg5, Rangrf, Papola, Mmd2, Top2a, Prkab1, Apol9a, Lrrfip1,
Rffl, Slc2a5, Igfals, Klhl21, Lonp2, Decr2, Ift57, Tm7sf2, Copg2, Nr0b2, Slco2a1, Rrp8, Fbxo21, Mga, Gde1, Abcf3, Mcpt1, Gas5, Qpct

Gene set: 24hr bendazac
